FAM92B
Homo sapiens, Enrichr library LINCS L1000 CRISPR KO Consensus Sigs

Set type: genes differentially expressed after knockdown, knockout, mutation or overexpression of the named gene
Resource: https://maayanlab.cloud/sigcom-lincs/#/Download

Up-regulated or higher (245):
ABCC4, ABHD2, ACAT1, ACP5, ACTA2, ACTN2, ADAM19, ADCY1, ADD3, ADGRG6, ADI1, ADO, AGPAT5, AHCY, AKAP7, AKT3, ALDH1A2, ALDH4A1, ANXA6, AOC1, AP1S2, APOD, AREG, ARHGAP6, ARMCX1,
ASRGL1, ATP10B, ATP1A2, ATP6V1D, ATP8B1, ATRAID, B4GALT6, C1QBP, CADPS2, CALD1, CCL5, CCNG1, CD200, CD38, CDH1, CDH2, CEMIP, CETN2, CKS2, CNIH1, COG7, COQ8A, COX7B, CSE1L, CSGALNACT1,
CUX2, CXCL12, CYP1B1, DCXR, DEFA5, DEFA6, DES, DHTKD1, DIAPH2, DIPK1A, DKK1, DLK1, DNTT, DPYSL3, E2F2, ECI2, EFNB3, ELOVL2, ELOVL5, ENPP1, F12, FADS1, FAM111A, FAR2, FASN,
FAXDC2, FHL1, FKBP14, FKBP3, G3BP1, GALNT11, GLB1L2, GLUD1, GMPR, GNG4, GOLGA8H, GPA33, GPD1L, GPR137B, GPRASP1, GPRC5B, GPX1, GREB1, GTF2H5, GYPC, GZMK, HLA-DOB, HMGB3, HNMT, IDH2,
IFI6, IFIT1, IFT25, IGFBP5, IKBKE, ISG15, ITGAV, JAK2, JPT2, KCNJ16, KCNN2, KLK2, KLK3, LDB3, LDHB, LEFTY1, LGALS1, LONP2, LOXL2, LPAR6, LPXN, LRP4, LSM5, LXN, MAMLD1,
MAP3K5, MARCKSL1, METRN, MINPP1, MSMB, MXRA7, MYBPC1, NBL1, NCAPD3, NDN, NEFH, NES, NID2, NKX2-2, NKX3-1, NME4, NOTCH2NLA, NPIPB3, NPY, NR2F2, NTS, NUDT11, OAT, OGN, OLFM4,
OSBPL8, PADI2, PAGE4, PARM1, PCCA, PCP4, PCYOX1L, PDE4B, PDLIM3, PDZRN3, PEX11A, PLAT, PLGRKT, PLN, PLOD2, PRDX3, PRDX4, PRKCA, PTPRD, PTTG1, PUDP, RALB, RARRES1, RCN1, RDH11,
REG1B, REG3A, RGS10, RGS4, RNF144A, ROBO1, RPS17, RPS27L, RRAGA, S100A10, SAMD4A, SCD, SCD5, SCML1, SDHD, SEC23A, SELL, SEMA5A, SERPINA3, SERPINE2, SERPINF1, SFRP1, SFRP4, SHTN1, SLC16A4,
SLC25A15, SLC25A37, SLC5A6, SLC6A1, SMC1A, SNAP25, SNAP91, SNCA, SORD, SPARC, SPOCK1, SPON2, SPRED2, SRPX, STC1, STEAP1, SUCLG2, SVIL, SYNM, TARP, TBX3, TCEAL2, TFF1, TFPI2, THBS1,
THYN1, TIMM22, TIMM8B, TMEM158, TMEM35A, TMEM38B, TOB1, TRIB2, TSPAN7, UBB, UCHL1, VCAN, WASHC4, WFDC1, ZBTB18, ZBTB20, ZCCHC24, ZFP36L2, ZNF652, ZNF721

Down-regulated or lower (245):
RNASE1, NUCB1, BCL3, STAB1, DNAJA3, AHNAK2, AMOTL2, FABP4, MMP7, IL36G, TLE5, SULT1A1, PSMD9, BTG3, HSPB1, CRISP3, SLC38A1, ZNF91, KRT6B, SERPINB3, S100A12, PAWR, TM4SF1, TACSTD2, SCNN1A,
SUSD6, PRKD2, RNPS1, DDX39A, DLGAP4, RUNX3, HPGD, C1QB, SFN, PPL, U2AF1, MYO6, C1RL, PCSK6, PPP4R1, FOXD1, SERPINB2, KLK5, ANKRD12, C1QA, EZR, LAMB3, DSP, PMP22, FLG,
MET, FABP5, CYP4B1, ZNF395, HK2, PLBD1, GAREM1, EIF4G1, CA12, FAIM, ING2, SPRR1B, KRT7, TAF9, ID1, MAEA, LAPTM4B, TMPRSS3, S100A2, EIF5, PHACTR2, RHCG, RAB25, RGCC, LMO4,
EIF1AY, SPRR2B, RGS13, DCLK1, GAB2, HP, CLIC5, ATF4, DENND1B, PI3, MVP, VSIG4, SMAD7, RSRC2, CRCT1, ADGRG2, SLC39A8, SCEL, CRYAB, MECOM, CLEC3B, MRPS30, TMEM45A, SDC4, KRT6A,
RAD23A, CHI3L1, KRT5, KRT14, CASP8, BMP2, PEG10, ITPKC, AKR1C2, BSG, EPHA2, CEBPG, CA2, APOBEC3A, CLCA2, RRS1, HSPA1A, ARHGDIB, HSPA4L, SOWAHC, PERP, IL18, KLF5, KRT16, MNAT1,
NFKBIA, DDX3Y, SERPINB1, CFH, CXADR, MYC, AURKB, GAL, SRSF10, S100A8, TYMP, MGLL, TPD52L1, AMDHD2, ITGA6, FADS3, NPC1, SSBP2, SERPINB5, CST6, FARSA, COXFA4L2, MAN2A1, GADD45A, KDM5D,
AUTS2, DNAJB2, TNFRSF1A, ERBB3, WDR7, CD59, ACTN4, SLC1A3, RFTN1, FLRT3, BCAR3, DSG3, CEP70, CREB1, KLK7, CLTB, KRT23, KRT17, NSFL1C, AKAP8, PI4KA, FIP1L1, PPFIA1, ID3, CXCL14,
IL1RN, PITX1, DOCK9, FOLR1, HMOX1, CP, AKR1C1, ZNF165, AKR1B10, CD163, SPRR1A, SLC34A2, DSG1, SERPINB4, FRY, MSL2, AQP3, YTHDF1, ETHE1, CYB5A, CRK, PTPN2, ASNS, S100A9, NAPA,
SCGB2A2, SLPI, RIT1, LY6D, KLF6, SCGB1D2, ATF7IP, SERPING1, FAM110B, LYPD3, PSMF1, CDA, KLF4, RPS4Y1, CLEC2B, CLU, SLC7A11, CNPY3, IL32, RABAC1, TUBA4A, ITGBL1, KLF7, EGR1, EMP1,
ZBTB35, CD14, PPP1R15A, BRD4, MAP7, CD55, SULT1C2, CCNL1, NECTIN2, DNAJC2, TPM4, F13A1, EGLN3, JMJD6, AKR1C3, SOCS1, NFATC3, POLD4, ABCG1, TNIP1
